ITK DEFECTIVEMUTANT HUMAN GSE28200 SAMPLE 1911
Homo sapiens, KEA3, kinase perturbations GEO library

Content: genes that change after a single kinase is perturbed (GEO study)

Genes (309):
ACOT1, ADA, ADAR, ADIPOR1, AKT3, ANGEL1, ANK3, ANKRD37, ANXA5, AOAH, APOBEC3B, ARF1, ARPC5, ASPM, ATAD2, ATP5MC1, ATP6V1F, B3GNT6, BANF1, BATF3, BHLHE22, BHLHE40, BMP8B, BOLA3, C20orf144,
CACYBP, CAPN2, CBX5, CCL5, CCNA2, CCND2, CCND3, CCNG1, CCR4, CD247, CD48, CD55, CDC42BPA, CDC42SE1, CDC73, CDX1, CENPF, CHMP4B, CISH, CKS1B, CLEC4GP1, CLK2, CLK2P1, COPA, CRIP2,
CRK, CRLF1, CSF2, CSF2RB, CTSW, CXCL10, CXCR3, CYRIA, DCAF12L2, DDA1, DEGS1, DHCR24, DHRS13, DMRTA2, DNAJC15, DTL, EGLN1, EGLN3, EID2, EIF4E3, ELFN2, ENDOG, ERAP1, FAM199X, FBRSL1,
FLJ38668, FN1, FTH1, FUS, FUT5, FXYD3, FZD9, GAPDH, GATAD2B, GNLY, GOLGA8N, GOLGA8O, GPAA1, GPI, GPR27, GPX1, GSX1, H2AC18, H2AC21, H2AZ1, H2BP1, H3C13, H3P6, H4C13, HAPLN4,
HAVCR2, HDGF, HEBP2, HIC2, HLA-A, HLA-B, HLA-C, HLA-DPA1, HLA-DQB1, HLA-DRA, HLA-F, HLA-H, HLA-J, HMX1, HOXB2, HS6ST1, HSD17B11, HSP90AA1, HSPA8, ID2, ID2B, IFI16, IFI6, IL13, IL2RG,
IL7R, IL9, ILF2, INCENP, IQGAP2, IRF4, IVNS1ABP, KAT2B, KCNAB2, KCTD9, KDM5B, KRAS, KREMEN2, KRTAP12-3, KRTCAP2, KSR1, LCE1D, LITAF, LOC613037, LOC642648, LOC653924, LOC93622, LST1, LTA, LTAP1,
LTB, LYSET, LYST, MANF, MAP2K2, MBOAT7, MCL1, MECP2, MGST3, MIR139, MIR210, MIR22, MIR326, MKNK1, MPG, MPPED1, MRPL9, MRPS21, MSANTD1, MSMO1, MSRB2, MTPN, MTSS1, MTSS2, MXD1,
MYADM, NAGLU, NATD1, NAXE, NBPF1, NBPF10, NBPF12, NBPF14, NBPF15, NBPF19, NBPF20, NBPF3, NBPF8, NBPF9, NCF4, NDUFB1, NEK7, NKG7, NKX6-2, NOTCH2NLA, NPIPB3, NSL1, NTN1, NTN3, NXNL1,
NXNL2, PAOX, PARM1, PARP4, PDPR, PEA15, PFDN2, PGK1, PGRMC2, PIGH, PIM1, PKD1P1, PLEKHJ1, POGZ, PPP1R15B, PRKCA, PRRC2C, PRRT3, PSMB4, PTGER2, PTMA, PTPRC, RAB3GAP2, RAB40B, RABIF,
RASSF5, RBPJ, RCC1L, RFLNB, RHOH, RHOU, RIOX1, RNA18S5, RNPS1, ROGDI, RPS27, RPS9, RRM2, RUNX3, S100A10, S100A11, SACM1L, SATB1, SFT2D2, SH2D2A, SIRT1, SIRT3, SLAMF7, SLC16A10, SLC18A3,
SLC25A42, SLFN5, SMC4, SNORA71D, SNORD116-14, SNORD116-15, SNORD116-19, SNORD116-20, SNORD116-24, SNORD116-8, SNORD116-9, SNORD45A, SNTB1, SOCS2, SORT1, SPSB2, SQLE, SRP9, SSBP2, SSR2, ST3GAL5, ST6GAL1, STAP1, STX3, SUMO2,
SUV39H2, TAGLN2, TFRC, TMCO1, TNFSF10, TNIP2, TOB1, TPM3, TPT1, TRAF3IP3, TTC9B, TUBA1B, TUBA3C, TUBB4B, TUBB7P, TUBBP5, TUBG1, TXNIP, UBALD1, UBAP2L, UBE2Q1, UCHL5, UCK2, UFC1, WDR26,
YWHAE, YWHAZ, ZBED1, ZBTB34, ZFAND2B, ZNF746, ZNRF2, ZSWIM6, ZXDA
